Gene list: pparb_23093780_pancreas_lof_mouse_gpl1261_gds4320
Species: Mus musculus (genes given as human orthologs)
Database: Harmonizome dataset GEO Signatures of Differentially Expressed Genes for Transcription Factor Perturbations
Study: GDS4320
Link: http://www.ncbi.nlm.nih.gov/geo/query/acc.cgi?acc=GDS4320
Set type: transcription factor perturbation
Association: gene-transcription factor associations by differential expression of gene following perturbation of transcription factor
Measurement: gene expression by microarray

Increased expression (581):
AMIGO2, SLC39A11, KIAA0319L, TMEM255A, GFRA3, EFNA5, OTUD7B, KRTAP13-1, GREM2, B3GALT1, SFTPD, PROS1, CPXM2, AK4, UBA3, TNIP1, SOCS2, TRAPPC2, CDK10, ACVR1C, TMEM207, ALDH9A1, CA5B, ENPP2, SYT10,
MINPP1, WASHC5, UGT1A1, CISH, CFTR, TAX1BP1, LGMN, PHTF2, WIPI1, LAPTM5, B3GALNT1, CTNNBL1, MDH1, CSF2RB, PALLD, TNFRSF11B, CHPT1, IL13RA1, NACC2, ADARB2, SRBD1, MATN2, CHGB, EPB41L4A, SLC2A13,
LMNA, FGL2, CLDN1, TMEM178A, EHHADH, SCN9A, ARAF, PEX11G, B3GALT5, RASGRP1, CA8, UHRF2, PLET1, SNAP47, ZNF18, GDF3, ID4, TPH1, SQLE, RPS6KA5, ATP8A1, YPEL5, ADGRG6, LAPTM4B, PENK,
GPX3, ERO1A, AGFG1, SCARB2, SCNN1G, TMEM40, LCP1, SLC7A7, RERG, GPC6, FZD3, OAT, IL12B, DIPK1A, PDE7B, ABCC1, KCNA2, NGFR, KIF16B, SAA1, TMEM47, MTPN, TOR1B, SPRYD7, AQP4,
ELMO1, CDH17, G6PD, RASAL2, NCEH1, TBC1D4, CRYBB3, SLC5A3, SLC35A2, SPOP, PRR5L, BCL2L1, PPFIBP1, AHNAK, SYNPR, SVIL, NUDT11, PGAM1, SURF4, KCNJ5, PCDHAC2, FICD, CRADD, DPYS, CA13,
YIPF5, RUNX1, TNFAIP2, ATF6, KIF1B, DNAJC5, SNAP23, KPNB1, GAPDH, TBC1D9B, NSMCE1, SLC31A1, GPR135, TNFAIP8, ITK, ABCA3, PSD4, ADAM10, APOC3, PRKD1, CTSB, UBE2D2, TLE4, AIDA, USP47,
RBBP8, MYO3A, ARFGEF2, SPIC, EPS15, CCDC71L, GPR26, SMARCB1, HLTF, PRPF6, APC, SLC71A2, B4GALT1, WARS1, TMEM38A, ST3GAL5, ALDOA, ANTXR1, LONRF3, ERGIC1, ADORA2B, FAM174B, ACOX1, BPTF, SUGP2,
NEK7, INA, NHSL3, GBP6, TMED9, SCAMP5, TRAM1, PSTPIP2, YIPF2, XDH, DHDDS, MCOLN1, IGF2R, SLC37A3, RPH3A, CDC42SE2, CP, GSDMA, ENDOG, INTS9, BTBD8, SPACA1, H1-2, YWHAH, MESD,
DNAH8, CHCHD3, MAL2, ME1, PDE8B, NBR1, HSD17B11, TRABD, CPD, SMNDC1, EMB, KIRREL3, PDZD8, CTTNBP2, TBCD, PRR13, RAB3D, TMTC4, ADTRP, SLC25A20, PANX1, LRIG3, EDEM3, INSL6, MTF2,
TMEM41A, MARCHF11, INTS3, P2RY14, PPP2R2B, TDO2, PPIH, TMED5, MCTP1, ADM2, TXNL1, RAP2B, MYLK, ST3GAL6, CRYZ, AP2M1, PRUNE2, ARL5A, CPOX, PAQR3, DLG2, ITM2C, TMEM41B, HTATIP2, ICAM1,
TSPAN31, SLC9A9, LRRTM2, ZFP82, CTNNA1, SEMA4D, RIPK4, HARS1, SLC39A6, CADM2, SEC23B, DNAJB9, APOBEC1, FBXW7, FLI1, ARHGAP12, NUDT9, CLTA, IQGAP1, TUBG1, CUL5, UGCG, TMC4, PFKP, P4HB,
EIF4G3, ENSA, EPS8, PIGQ, HCN1, UGDH, SUGCT, TPD52L1, XPA, GCSH, EHD1, CPEB2, TMEM164, TGFBI, ELAVL2, TTPAL, PTEN, PRRC2C, GRHL1, GSS, LRRC8C, SCAMP1, GLRX2, JUN, NCAN,
SLC39A1, PTX3, CPEB3, PTPN9, UBE3A, KCNK10, VPS25, ZNRF2, RABEPK, TMEM168, RDH16, UROD, GPA33, ENTPD2, SH2D4B, GDE1, ZNF697, TSR3, RAB3C, SDC4, ACSL5, ELP3, SLC25A48, ARSA, LTO1,
BCL2A1, TBC1D20, GMNN, ATOX1, DBI, CRISPLD2, ANAPC16, SERINC5, ABTB2, XKR4, TRIM24, ITGA6, CELF2, GAD2, SH3YL1, NUS1, IGFALS, SDCBP, ZFYVE27, RBM45, CORO7, RAP1GDS1, NCOA7, APOB, SLC6A20,
LCOR, SEL1L, SIDT2, RNF41, DYNLT3, PDE1C, ABCA1, RAD17, TRPM1, DIXDC1, ACADSB, IKZF4, TCTA, RPL15, GSR, YWHAG, RNF180, XBP1, MIEF1, NUP93, DPH6, EEF1AKMT1, ACP1, EDEM1, HSBP1,
CCT3, C3, UTP23, ENOX1, HOPX, PAG1, TWF1, ZRANB3, SGMS1, IL1RAP, PLOD3, CD1D, PDIA4, UBE2M, CALM1, CHPF2, QTGAL, HYOU1, SLC41A2, ADPGK, FAM8A1, EHD4, ZDHHC23, SPAG9, CASP3,
SOAT1, MCPH1, SLC5A9, TMLHE, RORA, UNKL, CCNC, CHN1, ABRAXAS2, RHPN2, ATL1, EFR3A, GLG1, ITGB1, AICDA, MKRN1, PRRX1, LMBR1, ZDHHC6, CXCL11, IVD, STT3B, NUDT10, SHOX2, TNFRSF1A,
PTCD1, FTO, CBLC, CRELD2, FOXK2, EFNB2, SOWAHB, PEDS1, DEPTOR, HACD3, AK2, NPR3, VGLL4, RAPGEF6, TRMT13, INTS6, SLAMF8, RAB11FIP2, NRXN3, HSPA13, CKS1B, SRPK1, PSMA5, ANKRD54, GOLPH3L,
TBCEL, RNASEL, IL1RN, F8, CASK, SDSL, RNF139, DAPP1, IFNGR2, DPY19L2, ACSL4, RFFL, LIMK2, SURF6, VWA5A, CALR, GAA, PAFAH1B1, TLCD4, GNA13, LACTB2, SYT11, IFI35, MFAP3L, RPS6KA6,
RABGAP1L, ERLIN2, EPCAM, GABARAPL1, TPD52, SOD1, SNTG2, CSNK2A2, RSPH9, BNIP3, KIAA0408, RIT1, TPI1, ZNF277, ENO1, MTMR4, CREB3, MCFD2, ITFG1, MTMR10, CMTM6, PKM, CYCS, TM6SF1, ZWINT,
NUCB2, MADD, NIPAL2, AP2B1, SPINT1, ZNF451, IPO8, SPTLC1, SLC38A10, MYO5A, HIF1A, GFPT1, CEP19, PTGER4, PITPNA, MICU2, MAP4, MLKL, CTBS, ACSF2, WASHC4, BCAP29, MFSD6, GLO1, APEX1,
SYVN1, CRBN, PGD, SDF2L1, CCDC91, TRAF2, ATG7, HSPA2, LIPA, MAP7D2, MEDAG, KDM5A, LEPROTL1, SEPTIN7, CMAS, CFB, SOX11, FABP4, ABHD5, SEC63, TMEM74, PFKFB4, CNDP2, ISG20, GABPB1,
PITPNC1, ACYP2, ASAH2, NPTN, PTGR2, TXNRD2, SPCS3, MICAL3, GSTO1, RBBP7, RGS1, DENND1C, C9, POMGNT1, SYTL3, IL6, DDX19B, MLLT11, ANXA7, RNF11, RAB7A, ZBP1, GALNT14, PDRG1, NOL11,
GALNT7, CHID1, CDCA7, SUN3, BRD2, AKAP1

Decreased expression (612):
ACAA2, UGT2B10, UTP14C, RBP4, RORC, PLXNA1, KCNH1, EDN3, SNHG5, SLC22A23, BSCL2, JUP, IL11RA, CCL27, CHCHD7, NDRG1, CBS, EPS8L2, L1CAM, NPAS3, XPO7, ITPR3, STMN1, SELENBP1, GHSR,
RSKR, ATF7IP2, FAH, HMGN1, PAPPA2, RCN1, CNTN1, MYL12B, DOK7, SLC38A3, GRIA2, FXYD3, HMGN3, BEX1, EML5, SARNP, RPS8, GOLGA7B, RIBC1, DICER1, HES3, GALNS, VPS37A, STC2, NT5DC2,
SNHG8, DCTPP1, MAD2L1, SLC38A5, ADORA1, MED13, PTPN13, WWC1, SLC6A9, ZFPM1, IRX1, MANSC1, ACTB, ISCA2, SYNCRIP, HSPB8, ZC3H14, CADM1, PLEK2, PCDHB4, SKA1, SLC4A7, PRPF39, SYNE4, SULF2,
MECR, IGF2, INSM1, PARP11, ST8SIA2, MAF, TMEM256, SLC30A8, FKBP3, KCNJ6, CPE, TMEM179B, KIF12, TPBG, PTRH2, SIX4, MRPL21, NINJ1, RPL28, CHAC1, TMEM131L, GC, CSTF3, PDLIM5, SAMD4A,
TANC2, TRMT9B, MLXIPL, S100A16, BANF2, ADARB1, TIMMDC1, YWHAQ, LIMD2, MBD1, DAB2IP, SLITRK1, CDH13, IL1R1, GCAT, FAM120AOS, PDCD11, MLPH, DAPL1, NES, IRX2, ARHGEF2, GRIN2A, SCG5, CD24,
VSNL1, NHLH2, LGI2, SH3BGRL, ZNF644, ERCC8, SP8, CAPS2, CKS2, TAT, ARHGAP9, RELN, HGSNAT, TOX3, ADCY9, RELCH, LDLRAD3, HNRNPAB, SLC6A1, TTC7A, PPP2R5A, CLMN, H3-5, TARDBP, GRIA3,
PTAR1, USP29, SERINC3, SAMD14, CATSPERD, ANXA2, FADS2, REV3L, DCAF7, CIB4, ACOT2, SLAMF1, DEGS2, H3-3A, ALDH2, SNRPF, HDAC6, GPR19, CHLSN, KCTD18, ETV1, CDK13, WWC2, VIPR1, PI4KA,
GCG, PHF14, FADD, PHYKPL, EPB41L2, ANKIB1, FXR1, H1-0, LZTS2, CD7, GSTM2, CPNE9, P3H4, PTPRG, SEZ6L, IFITM2, CXADR, TMTC1, TRIB2, NTM, NCOR1, VAV2, ZNF691, ANPEP, PCSK9,
TLCD1, TOX, PATZ1, PRDM16, MALAT1, SEPHS2, BAZ2B, ARG1, RBM8A, TMEM139, MYO5B, LRIG1, C11orf71, LIN9, TTLL10, DYNLT2B, CSDC2, COX8A, EMID1, ZNF148, SDC2, GPD2, RAB27B, IMPDH2, BTG1,
FANCC, RPS17, VEGFD, NLGN3, IPO7, HSPA12A, JAG2, HBZ, UBN2, MRPS5, MAP4K4, CRACDL, BCL11A, PLSCR3, CHD5, CARMIL3, GAB1, PPP1R37, ATXN2, ANXA11, SKP1, YBX3, API5, PRDM2, CLXN,
MECOM, INPP5A, CASP7, SNRPG, NDUFB6, FOXP1, HPCAL1, CDC50B, MAP1A, CSTPP1, MYBPH, FABP3, PCBD1, AGBL4, RPL18, NRIP2, SPAG1, ZMYND8, STK39, CCDC136, CTF1, NR6A1, HHEX, RGS11, MGAM,
PDGFA, TTLL11, GNA11, RCSD1, C1QTNF4, RB1, LMTK1, FOXM1, SAMD5, PITPNM2, TUBB4B, BRAF, USP3, NANOS1, RPS19, CTDSP2, RPF1, KCTD14, MYO15B, OTOA, TH, PTPRT, ANKHD1, G0S2, PROM1,
SYNE1, PYY, UQCC5, ZNF280C, KMT5A, RBMX, RASD2, IQSEC1, CCDC138, HOXC5, OXSM, ING2, PLD1, TLCD3B, ODF4, ARHGEF17, GLUL, BCL9, EIF4G2, LYST, COA8, CR1L, TRIM28, CEP15, ANO6,
PRRC1, SPSB4, SH3BGRL2, RBM33, LOC100129361, PAPOLA, MEIS1, COTL1, RHOBTB3, CHCHD10, CDCA8, STRA8, EWSR1, INSRR, CDKN1B, PRKCI, NECAB2, RPL13, SHISA2, ATP5IF1, CXCL16, MAGED2, PPT1, COL18A1, TMEM65,
KRI1, CSMD2, NETO2, FHOD3, ZNF365, SLC22A17, FUS, TOB2, CNTNAP2, MYADM, SST, RPP40, GPR137B, CCNA2, HSPBAP1, TNIK, SFXN3, SPOPL, ARHGAP17, PIGY, KALRN, FAM107A, PICK1, S100A6, ISCU,
ARMC9, CTBP1, ENTR1, ANKRD29, PKIG, MRPS24, ANAPC10, ITM2B, NECTIN3, MVB12B, ANAPC5, MTHFD2, KLK3, TEX15, NRXN1, ZBTB25, MACROD1, RGS5, PIGG, XPNPEP1, MFAP3, STAG1, TM9SF2, TOR1AIP2, GEMIN6,
LCORL, PPARD, RNF185, CTSS, PGK1, SUMF2, CES5A, GPX1, BCL2L2, ERN1, SPCS1, FZD6, CCSER1, AKTIP, EYA3, CYBB, P4HA1, RPL14, DPP3, SYNDIG1L, HOMER1, ACP3, KPLCE, ARIH2, PLXDC2,
SLC25A26, NARF, FZD4, TTYH1, CDS2, COPZ1, TSPAN14, XPR1, RWDD2A, ACOD1, MAPK14, HSPA5, STX12, SLC4A4, UBE2B, SPRED1, WDR37, AASS, AKT1, DERL2, MTDH, TSLIG3B, ITGA10, FGFR2, GABRB3,
USPL1, SLC9A6, NOCT, HSPA8, NIP7, IRF5, H3C8, BCAT1, PELP1, SPG7, TNFAIP6, UQCRC2, RETREG1, AFG1L, SERINC1, GNAL, HM13, CUX2, RAB30, ZCCHC14, HCFC1, RNF8, LPP, MGAT2, ZBTB20,
BEX3, GPR180, HSD3B2, NOAZFP, HECA, CYB5A, RNF19B, ABCC5, UBE3C, SAP18, GTF3C4, FAM162A, DCT, RAB33B, HIPK2, BSDC1, IGFBP3, DISP2, EZR, PGS1, PPP3CA, TMC7, NDST1, TRIM27, NEK6,
TST, GNAI3, ASAP1, DNAJB11, BZW1, BCL2L13, TAP2, THBD, FMO1, PTPN12, PGAP4, MMADHC, ENC1, CARNS1, SGK2, SELPLG, CHST9, XPO6, HSP90B1, SELENOI, PNPO, PITRM1, TM4SF1, C1orf74, GPM6A,
SNCB, CAV1, CRIP1, ZNF367, TTL, PDE5A, MTARC1, MOB4, PDZD2, WNT5B, DCAF10, PRPF40A, RAB8B, SNAPC1, DNM3, MRC1, KCNE4, SGPP1, THOC7, ZAP70, ECM1, CLDN2, PAIP2B, SYCE2, SLC16A6,
PKIB, RUSC1, DHX40, TTC6, TYROBP, SERP1, MAN1A2, ACAD11, PPM1A, ANKRD37, MOS, MS4A6A, NAT8B, KLHDC2, PNP, CCDC85A, IL4R, SIGLEC1, ADGRF5, ARFGAP3, CXCL5, GGACT, NIPA2, TGM5, CLEC1B,
NAA50, CDC14A, UBXN6, TMEM26, RTKN2, CAPNS1, FHAD1, FAM204A, ZXDC, PABPC1, SUCLG1, VSIR, HLA-A, CCDC47, SYN2, ESYT1, NXN, MTMR6, ST3GAL3, MTARC2, OSBPL6, TNPO1, CNTN3, SPTLC2, PIK3C3,
MVP, TXNDC12, RPAP2, MIMS1, WIPF1, COX5A, LRCH2, GOLGA1, AFF4, CLN8, NABP1, CIAO1
